# RXFP4 knockdown 96h HT29

Organism: Homo sapiens
Source: Enrichr library L1000 Kinase and GPCR Perturbations
Set type: genes differentially expressed after knockdown, knockout, mutation or overexpression of the named gene
Resource: https://clue.io/

Up-regulated or higher (300):
PRPSAP2 MED14 TCTN1 ANXA2P3 RAB9BP1 MSN GM2A HABP4 TMEM158 PRKD1 ATP2A2 PTGER3 NEUROG1 FOXE3 ZSCAN26 MOB3B PMFBP1 ZNF484 HCG4 MTRR SMCHD1 NRDE2 PSMB2 GPT FN3K
FGD2 RLN1 NEB OTUD7B GALT TRIM46 BTF3P11 GALR1 DCAF4 ICAM5 MAP2K5 GIPR ADAT1 MRPL41 NHERF4 PCDH11Y PRCP PHKG2 UCHL5 STMN2 USB1 ATP6AP1 SHC1 GRID2 IL10RB
TUFM TNNT1 PCGF3 TERT TMEM143 MYCT1 YWHAZ CCAR2 TRAPPC9 WNT5A ZNF32 EXOC2 SLC38A1 CABP2 KLHL1 WARS1 UBXN2B CCL24 PRKCE FLT1 COL4A3 HNRNPF SLC28A2 SHANK1 TRIP11
PTPN14 MAP3K2 LOC100130354 PLA2R1 CHKB ART4 HTR2A KCNK13 FPR3 LINC00328 GLS PAFAH1B2 TNP2 AFF2 PLXNB3 EMC2 PHLDA2 LRP1B LCN1 DHX38 PCCA DLG2 ROM1 PCBP2 PDIA3
KCNV1 CRYBB2 SLC5A4 SHMT1 SOS2 TUBA3D ADCY1 RASGRP3 TPK1 OBSL1 HERC4 MAP2K6 DBF4B BABAM1 CRYBB1 ACADL ZNF197 PACS1 ASPHD1 SEL1L PRR14L XPNPEP2 WDR26 DNAJC15 NECAB2
TCF25 SLC12A6 ETV2 CD38 DIPK2B HGF GPR75 NMUR1 FGD1 ELOC ORC3 GPR50 SOX18 HCFC1 ARSD SCN9A EMILIN2 SLC22A2 PRKCI RTN4 GK NR1H3 FRMPD4 C9orf40 CRACDL
DKK3 CTAG2 ARL15 COL4A1 NFATC4 NRIP2 THSD4 OCM2 CLEC7A PDCD11 ZSCAN18 MOB1A MMP12 HNF1A WASHC5 CCDC134 ANP32A ZNF195 B3GALT2 ZBTB22 IMMT TBC1D2B COQ9 PPP1R13B NTF3
HAGH LIMK1 RS1 RFXAP SYN3 UROS RAB6A TIMP2 DPYSL4 SQLE STN1 NR2C2 TBC1D29P CEP57 HCG9 GDAP1 PPP1R37 MORN1 STAT1 KCNC1 CFAP43 CRHR1 APOBEC3A SLC9A2 KCNQ1DN
TAL1 MAP1A KCNJ15 MYH13 WASF3 MAPK4 EPB41L1 CHST8 TREH NEU2 SARDH POLR3E CACNA1G PEX5 FBXO24 DDX25 DRC3 TTLL5 KDM4D NTN3 SYNE3 VHL ZNF41 RASAL1 RAB31
ALX4 ABAT EPHB1 KANK3 GRIA1 H6PD ANGEL1 TMEM70 VILL TJAP1 MOGAT2 SCN4A TMEFF1 ABHD6 CEND1 KHDC4 FOXD3 MRPS18A KCNJ9 CERNA1 ADAMTS13 TRD MINDY1 FCHO1 ITM2C
ZNF235 MPZL2 NIPAL3 ZNF440 CYLC1 KLK15 TESPA1 ZMAT4 CBX5 OCLM PDCD10 STYXL1 NECTIN1 SRP14 ENTPD1 FANCE CDKN2D SEC14L5 NR5A1 STEEP1 CXCR2 CEMP1 PRKACG TPP2 XYLB
CRX TTC12 TMEM40 HES2 DOT1L NF2 AVPR1A DNAH9 PID1 CYP17A1 SGF29 DCAF8 ZBTB7B HOXD3 TRIM17 GLI2 H4C13 RAMP2 FABP3 HNRNPU GRIN2A FGF4 CCDC144A WDR7 FOSL2

Down-regulated or lower (300):
CYP1A2, RHOT2, RSRC2, PGM1, CDC14A, PSMC3IP, RUNX2, LRRN2, TRIM28, NASP, COMMD9, NKX2-8, ZNF507, EEA1, COX6A1, ZNF783, MEN1, OSGEPL1, CSH2, SNW1, MALT1, BTN3A1, KYAT1, CUEDC2, GON4L,
PPP2R2A, EDA2R, ADGRE5, ECD, IGHMBP2, TGFB1I1, CABP5, ZNF76, PSMA3, AGFG2, CSHL1, ERC2, LAIR2, SAC3D1, DHX29, PLEC, RPL21, CHRNE, RRH, SPINT3, ACACA, TBCCD1, OR5I1, LOC92249, GOLGA2P5,
MSX1, FHL3, CRHR2, CTRL, SPN, LOC100286895, RPL23A, R3HDM4, ZDHHC6, SH2B1, MACF1, TUB, FEM1C, RNF185, STATH, TBX2, CASR, ZNF211, PRSS3, LTC4S, S100A3, NDRG4, C2CD2L, EEF1A1, SPRR1B,
GFI1, IMPDH1, TK2, ADAM20, PIGF, RPS29, ULBP1, NUDT18, RPA1, SLC9A1, SPPL2B, SECISBP2, SPSB3, RPS10, C12orf43, MELTF, SCAMP2, IPCEF1, RANBP10, GLP2R, TFIP11, NISCH, MRPL52, URGCP, GEMIN7,
AP2M1, REPS1, AQP6, HLA-G, HSD17B11, WWC3, DESI1, PIK3C3, RPS2, APH1A, ZNF419, GPX3, ELF2, GINS3, CPSF1, NEDD4L, SNX29, AURKC, PARVB, RPL12, PMPCA, ZW10, NOL12, CFAP70, EIF2D,
ISOC2, CAD, CACTIN, RNF126P1, GOLGA1, CBLL1, RPS27, PTPN2, ARB2A, OR7E14P, EIF4ENIF1, ZCCHC4, DIAPH1, UNC119, UCP3, CD33, ENO2, ALX1, RNF113A, ZDHHC14, PLEKHM2, RASSF1, DRP2, DCLRE1B, POU2F1,
HTN1, CPLX2, TPT1, KRT84, ZNF408, SH3GLB2, HJURP, MUC7, CLDN14, CYP2R1, KCNAB2, ERAL1, MIF, NAA40, RPL32, OR12D2, CHST7, CLSTN1, GFRA3, ZC3H15, PI4KB, TREX1, URM1, PIGH, TIMM9,
TSPY1, TOPORS, ABCF3, GNB2, PIMREG, MED31, ZNF222, GCGR, ZNF473, ZNF3, SYNE2, TSC22D4, PNP, INPP5J, MARCHF5, ANKS1A, RPL7A, BLMH, AIRE, PEPD, TPRA1, PSME1, MIA3, HTR1F, RPS24,
SPEN, EEF1G, GIGYF2, TUBA4A, TMEM59L, NENF, BMP1, TLK1, PLPPR2, FEV, STK11, PLXNA3, MED16, PAK1, BAIAP2L2, NCOR2, SLC25A38, SPDL1, PIP5K1C, KCNJ12, TLE3, HOXA1, SMR3B, GLRX5, KIR3DX1,
CPS1-IT1, CSRP1, RPS12, TBCE, ASIC4, MAMLD1, FBXO3, RPS13, EIF3E, CBLB, LTBR, C1QB, DSN1, LONRF3, SEPTIN8, RBMS3, NFKB2, PRAMEF11, MRPL57, RPS7, POLR3D, ELP6, STMN1, RPL19, HYDIN,
PAX9, PML, ZNF711, NTRK3, TUBA1B, SEC61A1, OR52A1, ATP6V0E1, HLA-DOA, RHOD, ESRRB, U2AF2, RIC8B, NRDC, SCAND2P, KDM5B, SHFL, KMT2A, NDRG3, CFL1, DAG1, LY6G6E, RPL13A, ATF4, PIP,
FOLR2, NAA60, IGFBP1, GH2, CASP9, RPL10L, SLC7A1, PHLDA1, KIAA0087, TUBA1C, RPS20, CDK19, H3-3B, YTHDF1, NUMA1, CNTFR, RAB3D, IFNA10, WDR1, NUP62CL, EZH1, VPS4A, ZBTB39, KIF1C, CSN3
